# LJP007 MCF7 24H-CGP-60474-0.12

Organism: Homo sapiens
Source: Enrichr library LINCS L1000 Chem Pert
Set type: genes differentially expressed after treatment with a drug or compound
Resource: https://clue.io/

Up-regulated or higher (119):
ACAT1, ADD3, ADGRF5, ADH1B, ADK, ALDH1A3, ALDH5A1, ANXA1, ANXA11, APOLD1, ASAP2, ASMTL, ASPN, ATF3, BAG1, BTG3, C1QTNF3, CALCRL, CAPN2, CCN1, CCN2, CD302, CD47, CD81, CHRDL1,
CKB, COL11A1, COL5A2, COLEC12, CXADR, CXCL8, CYBRD1, CYP2E1, DBN1, DNPH1, DUSP1, EFEMP1, EIF4G3, EMP1, ENO1, ENO2, ESR2, FAM149A, FHL1, FOSB, GALNT12, GAMT, GDF15, GNAI1, GPM6A,
GPNMB, GPX1, GUK1, HLA-DQA1, HMGA1, IFITM1, IFITM2, IFITM3, IGFBP7, INHBA, ISG15, ITGB5, ITPRID2, LAMP3, LAPTM4B, LIMS1, LRBA, MAGEA3, MAGEA6, MAOA, MET, METRN, MID1, MOSPD1, MT1E,
MT1M, NFE2L3, NMU, NRGN, P4HA1, P4HTM, PCCA, PDK4, PFKM, PLS3, POLR2E, PPARG, PPIC, PRKACB, PRKAR2B, PSPH, PTGS1, RAMP1, REG1A, RGS4, RPS4Y1, RUBCNL, SAT1, SDCBP, SEL1L3,
SERPING1, SHMT2, STC1, TCF4, TFPI2, TGFA, TGFBI, TM7SF2, TMEM158, TMSB15A, TSPAN4, UCHL1, VAMP7, VWA5A, WASF3, WSB1, XPNPEP1, ZMYM2, ZSCAN18

Down-regulated or lower (133):
- AKR1B10 (aldo-keto reductase family 1 member B10)
- ARF6 (ARF GTPase 6)
- ARMCX6 (armadillo repeat containing X-linked 6)
- ATP1B1 (ATPase Na+/K+ transporting subunit beta 1)
- AUTS2 (activator of transcription and developmental regulator AUTS2)
- BAG3 (BAG cochaperone 3)
- BAMBI (BMP and activin membrane bound inhibitor)
- BCL2A1 (BCL2 related protein A1)
- BLCAP (BLCAP apoptosis inducing factor)
- BTG1 (BTG anti-proliferation factor 1)
- C2CD5 (C2 calcium dependent domain containing 5)
- CA12 (carbonic anhydrase 12)
- CALML3 (calmodulin like 3)
- CANT1 (calcium activated nucleotidase 1)
- CCNA2 (cyclin A2)
- CD164 (CD164 molecule)
- CD24 (CD24 molecule)
- CDC20 (cell division cycle 20)
- CDC42EP4 (CDC42 effector protein 4)
- CDCA4 (cell division cycle associated 4)
- CDK7 (cyclin dependent kinase 7)
- CDKN1B (cyclin dependent kinase inhibitor 1B)
- CEBPB (CCAAT enhancer binding protein beta)
- CGRRF1 (cell growth regulator with ring finger domain 1)
- CREBBP (CREB binding lysine acetyltransferase)
- CRYBG1 (crystallin beta-gamma domain containing 1)
- CX3CR1 (C-X3-C motif chemokine receptor 1)
- CXCL14 (C-X-C motif chemokine ligand 14)
- DCPH1 (damage control phosphatase 1)
- DHRS2 (dehydrogenase/reductase 2)
- DLK1 (delta like non-canonical Notch ligand 1)
- DNAJA1 (DnaJ heat shock protein family (Hsp40) member A1)
- DNAJB1 (DnaJ heat shock protein family (Hsp40) member B1)
- EIF5 (eukaryotic translation initiation factor 5)
- ENPP2 (ectonucleotide pyrophosphatase/phosphodiesterase 2)
- ESR1 (estrogen receptor 1)
- FCGBP (Fc gamma binding protein)
- GALNT6 (polypeptide N-acetylgalactosaminyltransferase 6)
- GATA3 (GATA binding protein 3)
- GCH1 (GTP cyclohydrolase 1)
- GEMIN4 (gem nuclear organelle associated protein 4)
- GLOD4 (glyoxalase domain containing 4)
- HPGD (15-hydroxyprostaglandin dehydrogenase)
- HSPA1A (heat shock protein family A (Hsp70) member 1A)
- HSPA6 (heat shock protein family A (Hsp70) member 6)
- HSPA8 (heat shock protein family A (Hsp70) member 8)
- IDI1 (isopentenyl-diphosphate delta isomerase 1)
- IER5 (immediate early response 5)
- IGF1R (insulin like growth factor 1 receptor)
- IGFBP4 (insulin like growth factor binding protein 4)
- IGL (immunoglobulin lambda locus)
- IMP3 (IMP U3 small nucleolar ribonucleoprotein 3)
- INAVA (innate immunity activator)
- JCHAIN (joining chain of multimeric IgA and IgM)
- JMJD6 (jumonji domain containing 6, arginine demethylase and lysine hydroxylase)
- KRT14 (keratin 14)
- KRT15 (keratin 15)
- KRT17 (keratin 17)
- KRT23 (keratin 23)
- KRT5 (keratin 5)
- KRT6B (keratin 6B)
- KRT7 (keratin 7)
- KYNU (kynureninase)
- LTF (lactotransferrin)
- MARCKS (myristoylated alanine rich protein kinase C substrate)
- MB (myoglobin)
- METTL18 (methyltransferase 18, RPL3 N3(tau)-histidine)
- MGP (matrix Gla protein)
- MIS12 (MIS12 kinetochore complex component)
- MKNK2 (MAPK interacting serine/threonine kinase 2)
- MREG (melanoregulin)
- NGDN (neuroguidin)
- NOL11 (nucleolar protein 11)
- NOP56 (NOP56 ribonucleoprotein)
- NR2F2 (nuclear receptor subfamily 2 group F member 2)
- NUP62 (nucleoporin 62)
- NXT1 (nuclear transport factor 2 like export factor 1)
- OPN3 (opsin 3)
- PARP2 (poly(ADP-ribose) polymerase 2)
- PCLAF (PCNA clamp associated factor)
- PCNA (proliferating cell nuclear antigen)
- PDLIM1 (PDZ and LIM domain 1)
- PEG10 (paternally expressed 10)
- PHF20 (PHD finger protein 20)
- PIGC (phosphatidylinositol glycan anchor biosynthesis class C)
- PIK3R1 (phosphoinositide-3-kinase regulatory subunit 1)
- PITX1 (paired like homeodomain 1)
- PLAGL2 (PLAG1 like zinc finger 2)
- PLK1 (polo like kinase 1)
- POLE2 (DNA polymerase epsilon 2, accessory subunit)
- POLG2 (DNA polymerase gamma 2, accessory subunit)
- POP4 (POP4 ribonuclease P/MRP subunit)
- PRP4K (pre-mRNA processing factor kinase PRP4K)
- PTRH2 (peptidyl-tRNA hydrolase 2)
- PTX3 (pentraxin 3)
- RAE1 (ribonucleic acid export 1)
- RIOX1 (ribosomal oxygenase 1)
- RNMT (RNA guanine-7 methyltransferase)
- RNPS1 (RNA binding protein with serine rich domain 1)
- RPL36AL (ribosomal protein L36a like)
- RPP38 (ribonuclease P/MRP subunit p38)
- S100A2 (S100 calcium binding protein A2)
- S100P (S100 calcium binding protein P)
- SERPINB5 (serpin family B member 5)
- SFN (stratifin)
- SMAD7 (SMAD family member 7)
- SMG8 (SMG8 nonsense mediated mRNA decay factor)
- SORL1 (sortilin related receptor 1)
- SOX4 (SRY-box transcription factor 4)
- SUV39H1 (SUV39H1 histone lysine methyltransferase)
- TACSTD2 (tumor associated calcium signal transducer 2)
- TBP (TATA-box binding protein)
- TFAP2C (transcription factor AP-2 gamma)
- TIMM9 (translocase of inner mitochondrial membrane 9)
- TOB1 (transducer of ERBB2, 1)
- TOB2 (transducer of ERBB2, 2)
- TRIM29 (tripartite motif containing 29)
- TSKU (tsukushi, small leucine rich proteoglycan)
- TSPYL1 (TSPY like 1)
- TSPYL5 (TSPY like 5)
- TUBA4A (tubulin alpha 4a)
- TUBB2A (tubulin beta 2A class IIa)
- TUBD1 (tubulin delta 1)
- TXLNA (taxilin alpha)
- UBE2C (ubiquitin conjugating enzyme E2 C)
- USP7 (ubiquitin specific peptidase 7)
- VCPKMT (valosin containing protein lysine methyltransferase)
- VGLL4 (vestigial like family member 4)
- XBP1 (X-box binding protein 1)
- XPO7 (exportin 7)
- YWHAE (tyrosine 3-monooxygenase/tryptophan 5-monooxygenase activation protein epsilon)
- ZFP36L1 (ZFP36 like 1 zinc finger CCCH-type)
- ZFP36L2 (ZFP36 like 2 zinc finger CCCH-type)
